ZNF581 SIRNA BT549 HUMAN GSE79586 RNASEQ UP
Homo sapiens, ChEA3 benchmark signatures

Content: genes that go up after a single transcription factor is knocked out, knocked down or overexpressed (GEO study)

Genes (266):
RPL7A, FKBP1A, RPL17, RDH10, RPL27, MT-CO3, ANLN, ADAM9, VIM, WSB2, DDAH1, PGAM4, ANKRD52, PEG10, EIF3E, M6PR, RPL8, PRPF8, RPS11, RPS16, YWHAE, ATP6AP1, LAPTM4B, RPS4X, PLK2,
BTN3A3, EIF3I, KDM5B, HNRNPA1, RPS3, RPL31, SFXN1, ANXA2, CTSA, CRABP2, SEC61A1, RPS27, TUBA1B, ST13, SPON2, TMEM64, STMN3, EIF4A2, POLR2L, RPS2, SELENON, ARL6IP1, NT5DC2, RPS15A, RPL22,
TMEM245, BRK1, STT3B, PLBD2, TNFRSF21, RPS17, EXT1, RPL32, TUBB2A, KPNA2, DYNLL1, AGO2, SLC25A6, ARL8B, SUB1, SNX3, MT2A, TNPO1, DSTN, NPC2, TMBIM6, TOMM20, SLC35A4, RPS14, RPS3A,
TMSB10, RPS25, RPL26, GPX4, COL1A2, GNS, TMA7, RPS18, RPL35A, TGFBR2, KDELR2, RPL19, UBA52, RPL15, ADGRL2, RPS8, RPS7, ANXA1, DEPDC1, TPP1, REEP3, GALNT18, SPARC, RPL37A, TNFRSF1B,
RPL4, RPS6, RPS15, ATP6V1C1, HMGA2, CCNI, RPL29, RPL35, EIF3L, RPSA, RPL11, EHD1, GRN, ITGA5, RPS24, TPT1, ATP6V1B2, SNN, OPN3, MORF4L1, RSL24D1, BSG, ADAMTS12, CEMIP2, EIF3H,
TIMP1, RPLP0, RPLP1, RPS29, RPS20, DCAF7, PTP4A2, ELL2, RPS10, CTSD, PTPRK, PPIA, CD24, KIF3B, RPS13, S100A11, RPS5, RTN4, RPL18A, CDKN2A, PPP2CB, TIMP2, RPL30, ELOVL5, MGP,
COLGALT1, PTGER4, EIF4B, RPL21, CDKN2B, SERF2, CLTC, APP, HDGF, RPL9, PXDN, PRDX1, MT-ND3, RPL18, RPL41, H3-3A, OSTM1, JAK1, TOMM5, COL5A1, CLSTN1, NXN, SSU72, ENTPD4, LGALS1,
UBL3, PABPC4, RPL23A, ACTB, RPL37, VDAC1, SH3BGRL3, RPL7, GABARAP, PABPC1, NQO1, EFCAB14, TUBB4B, ANXA5, TPM1, RACK1, ERGIC3, SDCBP, RPL6, PPP2R1B, RPL23, RPL5, MT1E, RPL3, VAMP3,
ATP6V0E1, LRPPRC, DDOST, TPM3, MCFD2, RPL27A, RHOA, SRPRA, AGPAT5, CBFB, CTDNEP1, TNRC6A, EIF3C, YWHAB, RPS21, SFRP1, SSR2, DICER1, RAP2C, LAPTM4A, UQCRH, EEF1G, YBX1, ZNF217, THBS1,
CTNNA1, RPS23, RPL23AP42, PTK2, EEF1A1, STMN1, CYBRD1, IGF2BP3, CCN2, CALM2, NETO2, WLS, CFL1, ENTPD6, TRAM1, RHOC, RPL36, CD164, FTH1, RPS19, RPL34, RPL13A, YWHAZ, CCNG1, RPL14,
ADAM19, RPS28, PDIA6, RPN1, RPL28, RPL39, CALM3, FTL, RPS27A, RNF38, ATP5F1E, PFN1, VCL, PPT1, NT5E, CALR
